SLC17A9
Homo sapiens, CM4AI KOLF21J CRISPRi Gene Perturbation Atlas, Harmonizome

Up-regulated genes (214):
TNFSF10, CDK7, RAN, NRSN1, ATP11A, OCM2, HBG2, IL22RA1, FOXE1, TRIM7, CIP2A, FABP4, RASL10A, TPPP3, ROPN1L, SLC11A1, KLHL31, GLOD5, UBE2V1, NIBAN2, ARSL, GFI1B, TMPRSS13, DIRAS3, TMEM235,
RNASE9, DRC5, LRRC51, NRN1, TYR, ATOH1, EDAR, CYP4F12, STRA8, OTUB2, PTPN22, GALP, CTSF, ST6GALNAC1, RAX, LIX1, POF1B, HEG1, LHB, NUTM2A, NWD2, CTBP2, LENG8, PLXNB1, OTOS,
VEGFD, VAX2, CHST14, HTR2A, ITGA10, PRB2, OTC, IL20RB, LYSMD1, FRMPD1, SLC25A6, SLC33A1, ABCA8, GJC2, SH2D6, APOD, SPAG8, ZNF273, COQ7, ISL2, SYNE1, HIGD2B, NAIP, ST14, ACER1,
VWA7, ZNF256, REELD1, DNAAF5, POGK, LMO7, HBM, NFYA, PRMT3, C8orf89, SPINT3, DCAF8L2, TDRD1, DMRTC2, CEP295NL, PGAP2, CUEDC2, FRY, COPZ2, IL23R, CRX, FHIP2A, HDAC10, PARP3, HAL,
AKR7A3, SHC4, FOXS1, CSNK2A2IP, SERPINA6, TRIM77, NPAP1, CLXN, PCDHA3, CXorf65, MILR1, GNAQ, VPS35, ZC3H11D, CRYBB2, MRGPRX3, LOX, FMOD, RAB3D, CCDC179, CFC1, PECAM1, NOTCH2NLB, C3AR1, TEKT1,
BTC, ZNF793, C11orf42, AIPL1, RASSF6, APOL1, CHI3L2, CA4, CARD9, CDH22, GUCY1A1, CMTM1, OC90, CCL27, SAMD9, TARDBP, LRCH3, GPR179, TMEM151A, CTSE, RBBP5, CAPNS2, B3GNT8, UBA2, YPEL1,
PKD1L1, CACNG1, IL2RA, SPEF1, MAGEC3, GBA3, TMCO2, ATP6V0C, SMCO3, NECAP2, RIMKLA, ZNF705A, RBM17, CD274, RD3, NPIPA3, ATP6V0D2, HCRTR2, PCDHAC1, LOC122539214, ZNF679, PGM5, IL21R, SLC26A1, MAGEB17,
NKPD1, MLF1, PNPLA1, OR5B2, MC5R, STEAP4, CES4A, RGS11, TMCO5A, OR6Y1, MUC22, SIGLEC1, HIC1, PWP2, ANKK1, NOP14, C2orf42, TMA7B, RAB5A, PDE6C, KAT6A, RPA1, HHATL, C1orf141, CFI,
MISP, PCDHB11, SPNS3, MS4A4A, CCR8, SLC6A4, UTF1, NHLRC4, CHRNA1, GPR75, TBXA2R, MR1, ALDH3B2, PTK6
